Organism: Homo sapiens
Source: Enrichr library LINCS L1000 Chem Pert Consensus Sigs
Set type: genes differentially expressed after treatment with a drug or compound
Resource: https://maayanlab.cloud/sigcom-lincs/#/Download

Up-regulated or higher (241):
PRPS1 CRLF1 CD3D GPD1L NDRG2 CST3 PSCA EMP2 GADD45G DKK1 SNAP25 WSB2 SERPINA3 PCP4 CYB5A ERGIC3 FAM171A1 STEAP3 APOLD1 RPS8 HSPA1A CD200 OXA1L RACGAP1 INHBB
SFTPB MSMB JADE2 U2AF1 KRT8 RELN NMB HERPUD1 HIRA GREB1 TRAPPC3 SERPINA1 RAD23B GADD45B CAMK2B MATN2 SRGN PRPH EPS8 CFTR OLFML2A NKX2-1 CDH1 PLA2G2D FOXA1
AKR1B10 MGP LILRA4 MARCO ACAA1 RBM47 LYZ PFKP EGR2 DBH OPN3 GULP1 ZBTB18 MYBPC1 CHD8 NSG2 TPX2 HLA-DQA1 DPYSL3 TSC22D3 HAMP HMGB2 ITGAE CNTNAP2 WAC
MYOF ODC1 NEBL DIO2 ALDH3A2 FGL2 FGG RPN2 LMO3 ARL6IP1 CYP4B1 AKR1C1 GSTM3 SDC2 COL15A1 ACTA2 FGL1 SLC5A6 WFDC2 BST2 EIF3I CKB AGT UBE2C PPARG
APEX1 EPHX1 METRN TGM2 FAR2 BCAS3 TENT5A SHB NCAPD3 MAOA CHFR AKR1C2 HOPX KIF14 TESC ATP6V1D ENO1 SLCO2A1 CES1 SOX11 SAP30 L1CAM EXPH5 APMAP UBE2E3
TSPAN8 SFTPA2 CTSH PRR7 PPIH VSNL1 MPHOSPH8 CXCL13 PGC ADGRF5 SPINK1 ELOVL5 PLK1 CD1C TARP ERP29 HPGD EEF1A2 PTGER4 CCL19 HEY1 CD1A LPL TMOD1 SLC25A6
PRSS3 AMIGO2 ACSL5 ELOVL2 ALDH2 CRK OLFM4 E2F2 DDOST ADO RPS4Y1 GNB1 CDKN2C RTN1 SLC25A5 LITAF HAL BTG2 DMD C4BPA MTUS1 ANXA5 TAGLN2 PDAP1 SLC6A14
STRA6 TOX4 STMN2 ENPP2 C3 PPP1R13B GNAS YME1L1 TROAP MAB21L1 PLOD2 ADORA2B ANXA10 PLPP3 AKR1C3 AGR2 ZBTB5 UBB CTSE FIS1 PGD POSTN NQO1 SLC37A4 MKNK1
TEX261 RPS5 PTGDS ISL1 DLC1 PIK3C2B FXYD1 ATP1A1 TMEM164 PEBP1 BEX1 EPB41L4B FGA LTA4H G6PD PRMT1 USP13 EIF4B CST6 PDE8B GNAO1 FAXDC2 DTX4 RAB25 TACSTD2
PHOX2B RAB20 DNAJA3 SERPINA4 FN1 SFTPC TUBA1A VAMP8 CHIT1 TFRC LGALS3 TMSB15A S100A10 RAB5IF ARF3 PLAC8

Down-regulated or lower (245):
PDZK1IP1, WT1, MAST4, SCGB2A1, PLAUR, IL1A, RBM34, RABAC1, RABGAP1L, SQLE, ENPP4, QDPR, KLF10, TNFAIP6, POLR2I, DAB2, PAK1, SIGLEC1, TMEM268, SPRR1B, CFB, BMP2, PRG2, TRIM14, DUSP6,
ANKRD27, SERPINE2, TNNT1, NDN, GCA, MUC16, EPYC, CXCL1, DOK5, HTR2B, CDCP1, LXN, FBN2, IFI35, COMMD3, C1QB, GPR137B, MERTK, IFI6, BAG2, NPAS2, STAB1, COX5B, HERC5, CXCL14,
ITGA4, KRR1, AAMDC, EREG, LSP1, ST6GALNAC5, UFM1, MZB1, KRT6A, WASHC4, EAF2, COPS7A, VPS13A, CLC, HMG20B, POGLUT2, CYFIP2, FAP, ITGA5, CPA3, CCN4, LRRC15, MAMLD1, CLIC5, FGFBP1,
EVI2A, G3BP1, INHBA, CCN2, SGCE, IL1B, MRPS16, NTS, PLAT, COBL, FBN1, SPON1, SCUBE2, TPBG, PLAU, TNC, BCHE, C1QTNF3, SLIRP, MT1X, KRT23, OLFML2B, NT5E, RAB8A, LTF,
STK32B, PTPRD, CASP10, VTCN1, C1GALT1, HBD, ITGA6, PPFIBP1, PCOLCE2, ZBED2, FCER1A, CRABP2, CD163, C1R, NOX4, SERPINB2, ROBO1, CDK17, PLXNC1, WIPI1, CYP27B1, MFHAS1, ECM1, SCGB2A2, AGTR1,
CPB1, POLD4, MLLT11, GOLPH3L, PCK1, NFATC3, LTBP1, MFAP5, CDH11, SLC38A6, SATB2, COL10A1, SLC7A8, ANXA1, BHLHE41, MMP10, CCN3, TGFA, GAS1, MFSD12, PPBP, LYPD1, COX7B, REX1BD, NPTX2,
KDELR3, DSE, DUSP7, TNFRSF1A, RCN1, AEBP1, CSNK1A1, MMP19, TXNIP, GREM1, CEPT1, SLC39A8, SCGB1D2, HS2ST1, GLS, QPRT, CASP2, KRT20, CDK14, MAN1A1, PIP, EIF5A, MS4A4A, STK26, JMJD6,
TNFRSF17, PTPRZ1, LTBP3, FBLN5, MMP3, C1QA, CAMK2N1, PHLDA1, LY96, HLTF, SAMSN1, BGN, OSBPL10, GALNT1, AKAP12, STK10, ATP2B1, LAP3, LOX, ITPRID2, PWWP3A, ACTA1, GPX4, PERP, NMRK1,
ITM2C, IL15, MYO1D, IFITM2, MMD, HMGA2, ACOT13, TRIM29, TCEAL9, GRAMD2B, KRT17, MAP7, RRM2, ISG20, TSLIG3A, TXNDC9, GOLGA8H, THBS2, ACBD3, CLIP2, DAPK1, CLEC2B, PCNA, TPD52, SLC44A4,
HMGCS1, SGPP1, CYBA, IFITM1, IMPA1, DUSP5, MRPS12, AMPD2, PDLIM5, LSM7, AKR1B1, PRKAR2B, TENM4, SNAI2, MRPS30, DEPTOR, WDR44, HSPA2, GPX1, QPCT

Set: Styrene
